MLLT11
Homo sapiens, Harmonizome dataset LINCS L1000 CMAP CRISPR Knockout Consensus Signatures

myeloid/lymphoid or mixed-lineage leukemia (trithorax homolog, Drosophila); translocated to, 11. The gene variously symbolized ALL1, HRX, or MLL located on 11q23 has been demonstrated to be fused with a number of translocation partners in cases of leukemia. t(1;11)(q21;q23) translocations that fused the MLL gene to a gene on chromosomal band 1q21 in 2 infants with acute myelomonocytic leukemia have been demonstrated. The N-terminal portion of the MLL gene is critical for leukemogenesis in translocations involving band 11q23. This gene encodes 90 amino acids. It was found to be highly expressed in the thymus but not in peripheral lymphoid tissues. In contrast to its restricted distribution in normal hematopoietic tissue, this gene was expressed in all leukemic cell lines tested. [provided by RefSeq, Jul 2008] (NCBI Entrez Gene Database, 10962)

Link: https://ncbi.nlm.nih.gov/gene/10962
Set type: gene perturbation
Association: gene-gene associations by differential expression of gene A following perturbation of gene B
Measurement: gene expression by L1000 assay

Increased expression (250):
CADM1, COG7, IFI27, IFITM1, ISG15, ANXA3, TNFSF10, HS2ST1, RGCC, LINC00623, DKK1, NEDD9, ISG20, ID3, CAMK2N1, SYNGR3, IFI44L, TNFAIP3, PIP5K1B, MT1F, POLDIP2, OXA1L, CCNB1IP1, IFI44, CLEC2B,
GNAS, TCN1, ITK, SLC2A5, S100P, S100A8, CEMIP, IFIT1, SP100, KYNU, LXN, PLAU, IFITM3, CA2, WIPI1, ZNF652, CALB1, MX1, MCL1, DKK3, MYO1C, MAP7, OAS2, PIGP, RSL1D1,
CDKN1A, SLC39A14, SNHG32, CXCL8, CSRP3, ZNF91, JUNB, SRPRB, WFDC1, NRCAM, CD74, DNAJC12, ARHGEF3, CSGALNACT1, GDE1, RMND1, IL32, LTF, ROBO1, IFI6, RGS10, MAP1LC3B, DNAJC6, ZNF277, IFI35,
PLSCR1, AREG, PON2, MVP, TRIM14, PTGER4, SGK1, TFF1, TRIM22, DAZAP2, C1RL, SLC2A10, CCN2, QPRT, OPTN, HERC6, GPR171, SAT1, CD163, PAK1, RNASET2, EVI2A, TIGAR, STAT1, NEU1,
ADPRM, CCNG1, RNF167, TRH, PLEKHB1, IFIH1, ZMAT3, NOX4, ARID4A, ZFP36L2, NMD3, GALNT1, UBE2L6, DMTF1, ACAA1, ATF3, MT1HL1, MICAL2, ODAM, TPP1, GYG1, RIPK2, ALDH1A1, GPR65, EDN3,
OAS1, GPX2, CTSS, FXYD3, BMP4, OSBPL10, CTSB, RIGI, CD55, FAS, IL27RA, PMAIP1, SELENOT, LY96, ATP6V0E2, B4GALT4, TNFSF4, IFIT3, RELB, RTCA, PTP4A1, MYO5A, HBD, MMP11, REEP5,
ELL2, HSD11B2, HSPH1, HLA-DRA, AKIRIN1, FOSL2, POLR2I, ZNF365, IRF9, OAS3, MT2A, SAMD9, TTLL7, HOXB7, DHRS2, GLUL, NDUFB5, HPD, ATP6V0B, SIK1, COL11A1, USP18, BAX, LCN2, INHBA,
SPOCK2, CHN2, B2M, SLC35D2, FYB1, PRKACB, TENT5A, CDC42SE1, ALCAM, GASK1B, CASP4, SP110, RUNX1, HSPD1, IL18, NPM1, SKAP2, RTP4, CDH13, ATP5F1E, PSAP, MYD88, ACP1, UQCRC2, NUAK1,
PTK2, H2AC25, ETHE1, MIR22HG, RASSF2, EIF5, BMP7, FOSB, PIP4K2A, SNX10, THBS1, ARHGAP15, LRRC8D, DNAJC10, PIP5K1A, LRRN3, SYTL2, ATG5, CREM, SP140L, HBEGF, RARRES1, KLRB1, RAB11FIP1, MT1G,
RBMS1, FHL2, INAVA, KCNAB2, YIPF5, KPNA4, SPATS2L, SMPDL3A, PDE4B, GNA13, THEMIS2, SLC12A2, PLPBP, H2BC5, OASL, TGFBR2, ACTG2, SPOCK1, CTTN, ABLIM1, PRSS23, UFC1, SH3GLB1, FBN1, PHACTR2

Decreased expression (250):
SSBP2, ZBTB18, FIS1, CYB5A, ARHGAP29, HMGB3, TMSB15A, ANPEP, CCL19, ID4, SPON2, MATN2, MAOA, G0S2, CYP1B1, PPP1R3C, RRAGA, SCGB1D2, FASN, IMPA2, COL6A2, SCGB2A2, PLPP3, FBP1, CXCL13,
DEGS1, ADIRF, ALDH7A1, MZB1, SPRY2, LDOC1, CHI3L1, ZDHHC6, AZGP1, SLC3A1, RUFY3, LPCAT1, DPYSL2, CCNG2, COLEC12, CCNF, ZSCAN18, FAM13A, MELK, LIMCH1, ZNF423, MYBL1, ALDH2, IGFBP6, NANOG,
PLAAT3, DEPP1, ZBTB20, CCNB1, COL6A1, SYNM, HNRNPA2B1, COL1A2, FSTL1, PTN, HMGB2, POU2AF1, PTP4A2, NUDT11, SLC75A1, ADGRF5, DSP, NTS, MCM5, TBC1D9, TMT1A, CHEK2, ENPP2, INSIG1, DAPK1,
TUBB4B, SEPTIN10, XIC, HPGD, JCHAIN, ARHGAP19, CRLF1, TSPO, TFPI2, HOXC6, GNG11, RAPSN, CD40, FMO2, DCLK1, SERPING1, FAM3C, GBE1, HNRNPM, CXCL14, FXYD1, HELLS, LEPR, XPO7, AP2S1,
NVL, HMGB1, KIF20A, PXMP2, TUSC3, NID2, SERPINB9, GSPT2, PCOLCE, COL6A3, KANK2, ZNF217, LY6E, PLIN2, CD81, HOXC10, NCAPD3, HILPDA, LIG1, RBX1, NFIB, ECHDC3, CSRP2, SLIT2, DNMT1,
EHD2, BAHCC1, PPP1R1A, FADS1, ABCC4, IGFBP1, CTBP2, TNS1, MCM7, SKIC2, LPAR1, NQO2, TUBB2B, TIMM17B, NSD2, CDC25B, KIAA0232, CBX5, TRMT5, SDC2, SRD5A1, EML3, DDAH1, YWHAE, KCTD12,
GAS1, CYB5R2, DPYD, CDKN1B, CEP15, PDZRN3, NEMP1, ZNF22, TEX30, WDR6, BAG6, NES, IL11RA, WDR13, PLCB3, FBLN2, IGFBP4, TCTA, PTP4A3, ATP5ME, GLDC, CST6, INTS1, GNG12, TBC1D4,
HGF, ELN, C2CD5, WNT5A, ACO1, LIN28A, HMG20B, LMNB2, LCP1, XRCC6, PRKAR2B, TMEM164, SSPN, CCL21, HNRNPL, BEX1, TSPAN4, ZBTB5, CA12, NOTCH3, TBCD, ACKR1, FAM110B, NEIL3, ZNF580,
DCTN3, TRIO, DLGAP5, DHFR, EMP3, ENAH, JAG2, TDRD12, FOXM1, SELENBP1, ATP1A2, TOP2A, GAL, APMAP, TAF5, MXRA8, TEX10, ACADVL, UBA1, JPT2, STUB1, TUBB2A, FLNC, ENTREP1, CTNNAL1,
RBFOX2, MB, ESPL1, EZH1, POLE, RHBDF1, CR2, PBX3, KIAA0930, PLXNB2, FAM50B, RBM10, SPRY1, RBM6, PGGHG, ADGRG2, TNFAIP6, ZNF395, TENT4A, CKAP2, SETBP1, CBX1, GLOD4, CIT, CYP2A6
